# ZNF658 KD HUMAN GSE59385 CREEDSID GENE 2923 DOWN

Organism: Homo sapiens
Source: ChEA3 benchmark signatures
Content: genes that go down after a single transcription factor is knocked out, knocked down or overexpressed (GEO study)

Genes (264):
HECTD1, CLIC3, PGD, ACTG1, EIPR1, UBA1, WBP1L, STT3A, RRBP1, CLEC4C, PDIA6, PLEKHF1, SGPP2, VPS51, IFITM2, SP6, NOTCH1, TMOD1, PCBP4, APEX1, WFDC2, TENM3, COPE, SNORD13, ATP1B3,
MADCAM1, MIR1282, GRN, CST1, GNAS, SGK1, MORF4L2, RBMX, FBXW7, HMGA1, ARID4B, DOLPP1, HNRNPCL2, PTMS, SNAR-A1, TUBB, ZMIZ1, LYN, SCAMP2, COPG1, MLLT1, LHB, BMP7, QPRT, SLC52A2,
GM2A, ZNF669, TOMM34, NARF, HNRNPL, ABCA1, SGSH, AAK1, IRF4, FABP7, DDX27, IQGAP2, EIF3F, PRPF40A, CGA, ATG4B, ZNRF3, M6PR, PDCD2L, DHCR7, SNX6, LATS2, SLC35F6, TUBB3, TUBB4B,
MRPL12, CDX1, S100A14, PGF, LMNA, GAS2L3, RBM12B, LAMTOR1, SLC7A5, PDGFA, TFCP2L1, RCN2, ITPRIPL2, CCND3, SPIN1, TRRAP, CTSV, TPM3, FNTA, CAPNS1, RBM42, EXPH5, PSMC4, TSPAN5, NECTIN3,
RALY, CYFIP1, UBL4A, ULK1, RAB5B, BIN1, TGFBRAP1, IDH3B, AIP, IWS1, ACAA1, CLDN6, CDK6, BECN1, SMARCB1, PEDS1-UBE2V1, TMEM9B, IFI6, PSMB5, NHERF1, E2F4, SF3B3, YBX1, BSG, BCAN,
SF3B2, ETFA, FBXO32, ZNHIT1, TPM4, PRSS8, POP7, ROR1, ENTPD4, PTPRF, TMED2, PABPC5, SCAF4, MYF5, MTOR, CHD4, PTPN1, TMEM54, CDC50B, PRPF8, MTIF3, STIP1, TAX1BP3, SPRR3, DSP,
ERVFRD-1, EXOSC5, SNRPD3, SPRR2G, PDLIM1, SLC43A2, TNPO1, ZC2HC1A, SLC35E2B, DAG1, MED29, RRP7A, FAM89A, KIAA1958, RNA18S5, SIX5, IGF2, MAGED1, TRPV2, PGAM1, TNS3, QSOX2, PNPLA6, PXMP4, CXXC5,
FIP1L1, CEP85, CGB3, CYP11A1, IMPA2, MED20, FUT4, VEZT, BGN, GGA3, NBPF9, KRT8, SLC25A1, ACTN4, CDK11A, CLPTM1, DAB2, DHX32, ATP2B4, PRMT1, BOP1, FRMD8, TUG1, RBM5, SLC9D1,
EBP, PPT1, STUB1, EMILIN2, SIGIRR, RHOD, UBALD1, TAOK1, TNFAIP6, RNA28S5, CDC42EP4, TRIM28, NPLOC4, ERGIC3, UGCG, CDKN1A, CGB8, LRP2, TMED4, CRK, PRSS12, PGM1, CGB5, FTSJ3, ALKBH5,
NIPAL1, ALDOA, DDX17, ZNF326, ZNF750, NPIPB5, PON2, PI4KAP1, HMCES, OAT, MRTO4, APOE, NCAPD2, SLC4A2, ARF3, CCNI, NOTUM, HIC2, CYBA, GLDC, PPA1, CDC37, DNAAF5, EME1, STOML2,
SURF4, GRAMD4, PPP1CA, NLRP2, SLC33A2, MIR371A, ITGA5, SUSD2, DCTN5, EIF3I, LSM4, HMG20B, KLF15, YWHAE
